Organism: Homo sapiens
Source: KnockTF
Method: differential expression after knockdown or knockout of a transcription factor or cofactor; direction is not given

Most changed genes, in the source's order (500):
LOC338651, KLHL1, CAPN12, KLK7, PTPRH, SLC8A2, BRDT, COLCA1, TNFRSF12A, CCN2, UGT2B15, GUCY1A2, STMN4, EPS8L1, FAM13C, UNC13C, TTC29, POU2AF3, GC, IL22RA1, OR51E2, KRT80, ENTPD8, CCDC89, CEND1,
TMEFF2, H1-6, TRPM8, DSC1, ZNF541, BZW2, CLU, HSPB8, CCN1, ARL14, FOXG1, PALMD, ODAM, LRRTM4, LCP1, COL6A5, BTG2, TTPA, FLJ44511, PYGL, CRYBG1, COL5A2, UGT2B11, NOP14-AS1, RHOBTB3,
MRC2, ASF1B, PCOLCE2, NEAT1, GNB4, MTHFD2, PAK3, OR51E1, LCN12, EIF4E1B, VN1R1, RASL11B, SERPINB5, CRISP3, CALCRL, STAC, GRIN3A, FBP2, LAMA1, CFAP57, SYT4, HEG1, SKA1, GAS2, ST6GALNAC1,
GATA5, ALB, MVP, IL12A, CA12, MID1, TM4SF1, TP53I3, SLC1A3, SEMA3D, FAS, BEND5, NTN4, SHC2, ABCA12, TENM2, RFX6, SULF2, TTR, LAMB3, KIF5C, OR5P3, TRPV6, TNS3, B3GALT4,
NOX5, CLEC7A, CRYAB, TKTL2, GIMAP2, ACTA2, TMEM270, SLITRK3, IGFBP5, SSPOP, TMEM266, MYOM1, IGSF5, ZNF385B, BCHE, TSPAN8, C19orf48P, PNLIPRP2, PLAT, SERPINI1, THY1, ZPLD1, MALAT1, BCAM, SLC45A3,
TMPRSS6, HSPB2, SLC51A, GALNT14, MGC15885, E2F8, LPAR6, ZBED3, MALL, PDGFRB, NMU, JUN, MAFF, NTF4, LOXL4, INPP5D, AADAT, NPC1, PWWP3B, RAB27A, DTL, TEX14, FOS, E2F2, PAX1,
E2F7, CLSPN, SYNGR3, C5orf47, LINC02914, DAPL1, CNBD1, IFI44, NANOS1, TMEM200B, STXBP6, KCNH6, PRKN, HOXD13, H1-5, TGFB3, SPIC, TNFAIP2, KCNK5, DSCC1, DEPP1, ISX, RAD51, IZUMO4, KLRC3,
SLC7A5, TFPI, MMP12, NCS1, CSGALNACT1, TAC4, CAPZA3, PLCH1, ACADL, H3C15, PTPN21, ETNPPL, ARHGDIA, LASP1, SAT1, TMEM123, HBEGF, SYTL2, MND1, COLEC12, CNTNAP2, SKA3, RAD54L, EFHD2, MCAM,
TAFA2, LOC401022, NPY1R, MCM10, LOC100128361, NR2F1, UGT2B7, TNNT1, CFAP70, TRIM29, TM4SF18, TENM4, GPR37L1, LRP4, PGAP4, LDLRAD1, SLPI, DEPDC1B, B3GALT2, INAVA, IMPA2, HASPIN, LOC348761, TYMS, BRIP1,
MET, ABCC3, DPYSL3, UGT2B10, CIP2A, TLR3, DSEL, UHRF1, DDIAS, SLC29A1, CYLC2, CCDC3, EXO1, ADRA2A, NCAPG, RNLS, MCTP1, MSMB, SLC45A1, BRCA2, ASZ1, ADRB2, FLRT2, LTBP3, PRUNE2,
TUB, NAALAD2, ARC, FXN, SLC36A1, RGMA, SACK1D, PIK3AP1, MRPL17, ZFP2, SIRPA, SPC25, CNGB3, POTEA, CAVIN2, DUSP1, BLM, TLR8, TICRR, HJURP, LCOR, ANXA1, PCDH7, RHBDF1, KIFC1,
LOC723809, DUSP5, BIRC5, KIF18A, SLC9D1, POLR3G, LINC01121, TMC4, LMNB2, SERPINC1, ELF3, SLC17A9, TSKU, TMEM59L, TMEM45A, ORC6, CENPK, SUSD2, CDC45, CYP39A1, LOC400643, WNT5A, NPTX2, RUNDC3A, KCNJ3,
FEN1, CCDC85A, ESCO2, CCNA2, GRIN3B, GPR158, SNORA16B, CASP4, SLC22A3, NEIL3, JAM3, EIF4EBP1, TEX36, RBBP8NL, PDZK1, CXCR2P1, CEP55, ATP6AP1L, KIF24, KCNN2, GINS2, SEMA3C, CPXCR1, MTFR2, BUB1B,
LCN2, PRR19, NTNG1, ZNF367, SSBP2, CHEK1, GINS4, GLYATL3, INSL5, CTNNA3, LRRC4C, MAP3K14, NFE2L3, CDC42EP2, UPK2, TGM3, SPOCK1, BDKRB1, SLC7A1, FAM81A, SBK1, SLC43A1, PLK2, IMPDH1, MAFK,
ORC1, SLC7A2, CCNA1, GNPDA1, LOC400958, ST18, PPP2R5B, SAPCD2, GAREM2, CFAP221, GASK1B, EFNB2, NCKAP5, AMOTL2, EMCN, ENO3, LPIN1, SPATA12, E2F1, FRMPD2, DNASE1L3, FMO2, DRAM1, AIFM3, PBK,
TTK, VAMP5, RAD51AP1, MELK, DPP4, NKX3-1, EFEMP2, MYOZ1, NETO2, SPAG8, TRIM14, SCN1B, BCAT1, CPEB2, FKBP7, YBX3, CPEB3, BLNK, LGI2, ATG9B, CLDN2, TOX3, MNS1, NPTX1, TSPAN4,
GLUL, KIF14, S100A11, PYROXD2, BUB1, CYP4F3, AURKB, CASP5, LYAR, ACTRT3, HSD17B2, SGO1, TMSB4X, BTBD17, PMAIP1, CENPW, GAS2L3, LOC100132356, C18orf54, ZNF311, NAP1L1, PLSCR4, ACP3, EYA4, PRR34,
UBE2C, GARIN4, LTC4S, BTN3A2, DNAI3, TIMP3, CSKMT, ANG, FAM111B, ABCA7, CYP4F12, DLGAP5, GPR19, SERTAD4, NRBP2, MCM2, MAD2L1, SHISA3, DBF4, PIMREG, PNMT, CKAP2L, MAP3K12, CDCA8, H2AX,
DAPK2, HMGB2, CDCA7L, H2AC16, RIMS4, RACGAP1, TUBAL3, VENTX, LRRC74A, PIRT, NUSAP1, UGT1A8, RFPL4A, NXT1, WDHD1, ANGPTL4, VGLL2, RPRML, EPB41L4A, CYP4X1, AGR2, IGSF9, TRHDE, ADAMTS1, CDT1,
HMGCS2, SOCS3, COLGALT1, LOC284632, ITGB4, CD109, PLEK2, NDC80, MCM3, TMPO, LOC255167, KL, THAP2, GINS1, SLC16A1, INCENP, RRN3P2, GTSE1, PXDC1, PTTG2, PKMYT1, ZBBX, CSRP2, KLHDC8A, GCG

Perturbed factor: GATA2 (DataSet_01_193)
